24hr famotidine
Rattus norvegicus, Enrichr library TG GATES 2020

Set type: genes differentially expressed in rat or human cells and tissues after a compound
Resource: https://toxico.nibiohn.go.jp/english/

Genes (92):
- Arhgap11a (Rho GTPase activating protein 11A)
- Asns (asparagine synthetase (glutamine-hydrolyzing))
- Aspm (assembly factor for spindle microtubules)
- Aurka (aurora kinase A)
- Aurkb (aurora kinase B)
- Bhlhe40 (basic helix-loop-helix family, member e40)
- Birc5 (baculoviral IAP repeat-containing 5)
- Bub1 (BUB1 mitotic checkpoint serine/threonine kinase)
- Ccna2 (cyclin A2)
- Ccnb1 (cyclin B1)
- Ccnb2 (cyclin B2)
- Cd44 (CD44 molecule)
- Cdc20 (cell division cycle 20)
- Cdca3 (cell division cycle associated 3)
- Cdca8 (cell division cycle associated 8)
- Cdkn2c (cyclin-dependent kinase inhibitor 2C)
- Cdkn2d (cyclin dependent kinase inhibitor 2D)
- Cenpf (centromere protein F)
- Cenpq (centromere protein Q)
- Cenpw (centromere protein W)
- Clec4a2 (C-type lectin domain family 4, member A2)
- Cmpk2 (cytidine/uridine monophosphate kinase 2)
- Crot (carnitine O-octanoyltransferase)
- Cyp4v3 (cytochrome P450, family 4, subfamily v, polypeptide 3)
- Dab1 (DAB adaptor protein 1)
- Dck (deoxycytidine kinase)
- Ddit4 (DNA-damage-inducible transcript 4)
- Ect2 (epithelial cell transforming 2)
- Eogt (EGF domain specific O-linked N-acetylglucosamine transferase)
- Foxa2 (forkhead box A2)
- Foxp1 (forkhead box P1)
- GM4961
- Gpnmb (glycoprotein nmb)
- Gstt2 (glutathione S-transferase theta 2)
- Hamp (hepcidin antimicrobial peptide)
- Hmmr (hyaluronan-mediated motility receptor)
- Ivd (isovaleryl-CoA dehydrogenase)
- Kif11 (kinesin family member 11)
- Kif14 (kinesin family member 14)
- Kif20a (kinesin family member 20A)
- Kif20b (kinesin family member 20B)
- Kif22 (kinesin family member 22)
- Kifc1 (kinesin family member C1)
- Knstrn (kinetochore-localized astrin/SPAG5 binding protein)
- Ldaf1 (lipid droplet assembly factor 1)
- Cdk1 (cyclin-dependent kinase 1)
- LOC100912622
- LOC102546784
- Mab21l3 (mab-21 like 3)
- Mfhas1 (multifunctional ROCO family signaling regulator 1)
- Micu2 (mitochondrial calcium uptake 2)
- Mki67 (marker of proliferation Ki-67)
- Mnd1 (meiotic nuclear divisions 1)
- Mpzl2 (myelin protein zero-like 2)
- Nampt (nicotinamide phosphoribosyltransferase)
- Nedd9 (neural precursor cell expressed, developmentally down-regulated 9)
- Nr0b2 (nuclear receptor subfamily 0, group B, member 2)
- Nuf2 (NUF2 component of NDC80 kinetochore complex)
- Nusap1 (nucleolar and spindle associated protein 1)
- Parp4 (poly (ADP-ribose) polymerase family, member 4)
- Pbk (PDZ binding kinase)
- Pclaf (PCNA clamp associated factor)
- Pdk4 (pyruvate dehydrogenase kinase 4)
- Pira2 (paired-Ig-like receptor A2)
- Ppp1r26 (protein phosphatase 1, regulatory subunit 26)
- Prc1 (protein regulator of cytokinesis 1)
- Pttg1 (PTTG1 regulator of sister chromatid separation, securin)
- Racgap1 (Rac GTPase-activating protein 1)
- Rcan1 (regulator of calcineurin 1)
- Rgs3 (regulator of G-protein signaling 3)
- Rrm1 (ribonucleotide reductase catalytic subunit M1)
- Sack1d (scaffolding CK1 anchoring protein D)
- Sall1 (spalt-like transcription factor 1)
- Saxo6 (stabilizer of axonemal microtubules 6)
- Scd (stearoyl-CoA desaturase)
- Shcbp1 (SHC binding and spindle associated 1)
- Slc16a6 (solute carrier family 16, member 6)
- Smad7 (SMAD family member 7)
- Spc24 (SPC24 component of NDC80 kinetochore complex)
- Spc25 (SPC25 component of NDC80 kinetochore complex)
- St8sia1 (ST8 alpha-N-acetyl-neuraminide alpha-2,8-sialyltransferase 1)
- Tcf19 (transcription factor 19)
- Tgfb1 (transforming growth factor, beta 1)
- Top2a (DNA topoisomerase II alpha)
- Tor3a (torsin family 3, member A)
- Tppp (tubulin polymerization promoting protein)
- Ttk (Ttk protein kinase)
- Tubb6 (tubulin, beta 6 class V)
- Ube2c (ubiquitin-conjugating enzyme E2C)
- Zeb2 (zinc finger E-box binding homeobox 2)
- Zfp367 (zinc finger protein 367)
- Zfp704 (zinc finger protein 704)
